Organism: Homo sapiens
Source: Enrichr library L1000 Kinase and GPCR Perturbations
Set type: genes differentially expressed after knockdown, knockout, mutation or overexpression of the named gene
Resource: https://clue.io/

Up-regulated or higher (300):
SECISBP2L, URB1, DNAJC16, CD9, TP53BP2, FAM120C, FAAP100, ATF7IP, KAZN, RBM12B, PNPLA4, BMP6, LGMN, BPNT2, RFX1, MBTD1, FKBP14, PLA2G5, PCSK5, PON1, H4C8, KL, ROS1, MAPKAPK3, MDFIC,
TTC21B, PALS2, HTR2C, TBC1D2B, POLG2, WIZ, PRDM14, WDR1, MTNR1A, H6PD, INSL5, MTO1, RTRAF, LILRA5, MTSS2, TNKS, CDKL5, NUDT7, VPS13C, HAUS7, ITIH4, TTC13, STX10, LRRC14, KCNJ15,
VGLL3, NEO1, E2F6, TRA2B, DLX4, NOC4L, SPP1, H2AJ, POM121L9P, MXRA8, MRPS12, ATP5F1C, SPACA1, DDX50, TRHR, MVP, VDAC3, MYLK3, CACNA1B, RPA2, MAS1, HEYL, KLHL12, ARHGEF10L, H2BC15,
DDX17, ZSCAN18, GPAA1, KRT35, ARF1, HCN2, COLQ, SNRPN, LOC57399, PABPC1, QTGAL, PALB2, ASIC3, FAAP24, EIF3M, CKS2, SLC12A2, GALR2, MCOLN1, MC5R, LPAL2, PIAS2, DAPK2, IFNAR2, SMARCA5,
CDC50A, ULK4, OTUD7B, TXLNA, MTRF1L, EFCAB6, ATP8A1, GPR4, PRMT5, MINDY2, LOC100506162, PRPF18, ATR, ERBB3, KCNK2, BICC1, CIAO1, UBR2, PTPA, TNS4, MTM1, PRMT7, ASB13, FGF9, TBX1,
DSTN, HSPBAP1, OGFRL1, DMAC2L, SERPINE1, ALG3, INPP4A, SPRR1A, BACH2, LSM14A, GPR6, ZMYM2, TPM3, GABRA6, CHRNA10, MGST3, MCPH1, SERPINB10, ADIPOR1, ALDH4A1, ZNF235, CEP41, LINC00312, UBFD1, CAVIN1,
DYRK4, PGAP6, ADAM22, RPS6KA6, HLA-C, MAP6D1, TRIM46, POLM, TBC1D5, SIGLEC6, CFAP46, REST, SCUBE3, TASP1, METTL25B, ELOA2, RASSF2, NDUFAF4, SH3BP4, CARS1, PRELP, BLTP1, CDKAL1, PERP, SAP30,
F2RL2, CEP104, RBM6, ZNF430, PTER, EDAR, PPP1R37, USP32, IFNA6, HOXA3, GPR176, PSMD9, PDCD6, TRAP1, ADISSP, ITGA5, STXBP6, SETDB1, NME1, MTCL1, ANK1, CD3E, ATN1, RECQL5, SLC35A5,
HDLBP, LOC100093698, TSR3, APEX2, IL10RB, RNF220, PRCC, ATP5PF, NTRK2, BTNL2, FIG4, NCF4, VPS8, GDNF, TUB, TOM1, B2M, MYH15, ANKRD40, SMARCA4, XRCC2, DDX31, PARP1, FGF20, RRP9,
OAZ1, MKRN7P, CCHCR1, CPT1A, FGF22, MRPS2, MEPE, KIR2DS4, CCL25, UTP6, RNF13, SOX2, PMFBP1, HS3ST3B1, PCDHGC3, MYC, EIF1AY, DPM2, POU3F4, TBC1D30, OLIG2, SCNN1G, NR2C2, DUSP2, GIN1,
CHAF1B, PHF3, SPRED2, KRT34, STAB1, LY6G6E, HNRNPM, ATXN8OS, PNRC1, RREB1, BFAR, CHTOP, AVPR1A, CYP2U1, DLX5, PRMT2, OR2S2, PEX6, DOP1A, AKAP11, PLG, CCNF, KCNJ10, RBM3, SPIDR,
MAP2K5, HACL2, PCDHGA1, ACTR6, IDH3A, UNC45A, ZNF8, F7, TWNK, SLC1A7, DDX51, PSMD12, SEC14L3, SIRT5, SPATA6L, FOXD3, RBM12B-AS1, CEP152, SUV39H2, RMI1, LATS1, GCA, HDAC2, HOXB6, SPAG5

Down-regulated or lower (300):
ZDHHC17, NCOR1, CRMP1, FKBP6, DAGLA, USP46, CNTFR, ZSCAN32, BCOR, IL33, HTR7P1, RND3, FAM89B, PPY2P, NCOR2, IGLV6-57, CDIPT, PLXNA1, SLC29A3, SLC2A9, METRN, GTF2H4, CPNE7, NEUROD4, PTPN1,
PPFIA3, PARM1, ADCY8, CLSTN3, KIF5C, OSER1, WDR55, C17orf75, OPRD1, CPLX2, SOBP, ZNF143, TOX4, TNFRSF4, ELF1, CRNKL1, AKAP1, ETAA1, SLC19A3, RAX, PTPRN, SARS2, PIWIL2, DDX27, HECW1,
C10orf88, TYW1, DCBLD2, NPAS2, ADCYAP1, ZFP69B, MAPK8IP2, CYLD, SART3, SCGN, BBS9, POGLUT1, CAND1, RPL4, LINC00588, CEBPB, JUNB, PLA2G7, SVEP1, HCG9, SP110, LDOC1, RAB7A, SEMA4F, RAD54B,
VAMP4, SPANXC, DPY19L1, EGF, PGK2, TBL1Y, CACNA2D1, NEU3, PSKH1, SCMH1, LGALS9, C5, PBRM1, PARVB, HAND2, ADNP, TLE1, GFOD2, PRKCI, LIG4, RFX3, TTC9, IFI44L, RHBG, PIP4K2C,
SPG11, WNT7A, TAF9, PRKAR1B, CACNA1H, TRIM62, LOC441601, SH3BP1, MSL3, NALF2, TRAFD1, LINC00652, HLA-DRB6, SNCB, SCN2B, IGLV4-60, PI4K2A, GPR135, CAMK1, GCC2, KPNA6, SPIN1, SIK2, GCNT4, SCPEP1,
CNGB1, TCTN1, EBNA1BP2, ZKSCAN3, SLC19A4P, POMZP3, ACAT2, HOXD9, OR3A2, NEUROD2, SERINC3, GHSR, FRMPD4, AVPI1, IQSEC2, ACD, EIF1B, RND1, GRIN2C, PMS2P3, CYP26B1, HNF1A, CHD7, SCAMP1, NPTN,
SNTA1, KPNA5, PRCP, XRCC5, SPATA31F2P, SS18L2, PYGO1, ZNF248, FCF1, GPR18, KRT83, GFRA2, SEC62, NCKAP1, AIPL1, FGD1, HEBP1, C13ORF41, WRN, DNAJC13, IL22, MEAK7, SLC11A2, ANKH, PLEKHH3,
TMEM183A, SSBP3, RPL41, MTARC1, BAIAP3, FHL5, H3C12, ECHDC3, RNASET2, KCNH1, PUS7, PARP4, AMT, PIK3R2, KRT3, CAND2, TMEM147, EHMT2, RBM17, AKAP17A, FAM13B, CNIH4, COLEC10, CABP1, RETN,
OR3A3, ZNF280A, LIMK1, TMEM74B, ZMYND11, VSX1, SYN1, NR2F6, GPSM3, RIMS2, ACSL1, IRAK3, ZNF212, EXOC7, RING1, ZC3H3, CELF3, CDK5, RPL7A, KCNJ1, ATP6V0D1, CHGA, PHC1, UTP3, PITX3,
CACNA1S, PTPN6, PRDM16, DSTYK, CLDN4, PACSIN2, ZGPAT, OR52A1, GPR153, OR10H3, NSL1, ITPK1, EFNA2, PHTF1, ATOSB, DEPDC5, CCDC181, MPIG6B, L1CAM, RAB6B, MUC8, OR12D3, SRGAP3, AREL1, TRMT112,
CACNB3, AOC3, CDC7, UNC13A, BTRC, S100A2, NCKAP1L, TPCN1, SEC14L1, SF3B3, STIM1, ACVR1B, ALS2CL, GABRA1, BCAS2, PRR3, NPFF, SSTR3, TCP11, TMEM106C, DGKQ, NCF1C, ENDOU, KIAA1661, HYAL3,
ZNF702P, CNPY2, TMEM184B, TOP3A, MMUT, M6PR, DVL2, ADH1B, GRIK3, CORO2A, LAMTOR2, ADAMTS7, TMEM151B, BTG3, RANBP3, MMP24, CLCN3, IL1RAPL1, PBX2, CHRNA4, EXT2, GMEB2, USO1, ATF5, LYL1

Set: S1PR3 knockdown 96h HT29
